CYFIP1
Homo sapiens, Harmonizome dataset CM4AI KOLF21J CRISPRi Gene Perturbation Atlas

cytoplasmic FMR1 interacting protein 1.  (NCBI Entrez Gene Database, 23191)

Set type: gene perturbation
Association: gene-gene perturbation associations by differential expression of gene A following perturbation of gene B
Measurement: gene expression by RNA-seq

Increased expression (250):
UBE2L5, SBSN, HTR4, NR5A1, TMPRSS13, FAM90A1, SLC15A5, HIGD1C, KLHL6, A1CF, MYH15, CYP2A6, TMEM100, IL21R, SLC25A41, FAM131C, VCX3B, TNNI1, ATP10B, KLHL35, H3C13, NAPSA, AKAP14, DEFB134, FOXJ1,
NPIPA5, PCDHGA9, NPIPA8, DUXB, HES7, GFRA3, FAM90A26, UPK3A, NXPH4, RASL10A, SCG2, C1GALT1C1L, ALOX15, SPINK1, AKR1C2, OSGIN1, OR10A4, GIMAP8, OXTR, GUCY2D, KCNE2, PSCA, CRH, UMOD, TRIM44,
TMEM82, GRIA2, TLX2, XCL1, SLC25A45, SKOR1, SKOR2, TKTL1, KCNJ8, PAX8, SLC22A13, TCL1A, LRG1, DRGX, BBIP1, LOC124901449, ROPN1B, CLDN14, CYP21A2, MYH4, VN1R2, SPRR2D, PDC, SMLR1, OR6F1,
COL3A1, SAPCD1, PTH1R, CYRIA, CSNK2A2IP, TEX53, WASL-DT, H2BK1, GREP1, SMIM43, CABCOCO1, ODAD1, ANGPTL8, STYXL2, ANO5, OSTN, CDC42BPB, CD79A, CKM, CLDN5, PTPRC, PCDHA2, SLFN14, ACTL10, ATP13A5,
CPED1, TBX20, C10orf62, UROC1, CYP3A4, PRG4, BEST3, PABPC1L2A, CAPN8, SAA4, CCR8, NPFF, SLC12A3, EGF, HAPLN2, ACR, MISP, POTEA, EREG, GHDC, CEBPA, ARR3, C2orf66, GOLGA6C, SLC11A1,
MEFV, MAB21L1, GABRR1, CGB2, KCNK4, KCNK2, EBF4, NUTM2D, ABCA13, WDFY4, TMEM154, KCNC2, DES, OR13G1, SMIM22, STAB1, TIGIT, APOB, CAGE1, NUPR1, RGS4, LGALS14, MSMP, TYR, PLA2G2A,
TM4SF19, OPALIN, DKK1, LRRN4, CLEC18B, GOLGA8K, PSG8, LHX5, TMEM31, CCL17, KISS1, P2RX2, TWSG1, OR2K2, CHIT1, ITGB2, ACSBG2, PLA2G12B, SYNGR4, NT5C1A, LRRC24, STARD9, RFX6, LEP, PRSS22,
ELMOD3, OR4E2, TRAF7, CD22, CD33, MRGPRX3, WNK4, ALDH8A1, PDE8A, RAMP3, DBI, BRICD5, CRYGA, LGALS2, CPLX3, RSPH1, OVCH2, SP6, ASGR2, RNF39, IL18R1, SPAG8, APOA1, OR11G2, ANXA1,
NANOGNB, STOML3, LPO, TRPM8, APOL3, GPD1, CLNK, AURKA, MCCC2, INSYN2B, RBFOX1, SAMTOR, XKR8, PNMA6A, ELOVL2, ZMAT3, KLK14, ZNF267, CBR3, CYSRT1, AP2S1, UBP1, PHEX, TC2N, POU2F2,
BCDIN3D, ROMO1, GLMP, CNTNAP3B, SMARCC2, WNK3, JAG1, NSMCE1, TTLL6, XYLT2, ESRRA, MYCBP, PRMT2IP, GMPR2, ARAP3, IMP4, BAK1, TMED9, RPA1, COX5A, MTMR4, LACTB, THAP11, CELSR2, LINGO2

Decreased expression (114):
TUBA8, ENKUR, GNA14, BARX1, GRINA, MAGEL2, ASXL3, ZNF324B, SLC6A1, MYRF, RASA4B, ZNF48, EML5, PTMA, ARHGEF15, NPB, RAMP1, TP53INP2, ITIH6, LRRC61, GPR20, RGPD6, PRMT1, HCST, GUCA1A,
MAP1LC3C, IRF4, FMO5, CADM3, SELENOW, TAMALIN, GARIN2, CCDC200, PEAK3, IL6ST-DT, NOMO3, KIF5B, COL6A6, CXCL17, AMY2B, GPR82, RBMS1, METTL9, HS2ST1, ABO, FAM240C, FXYD3, CSDC2, EDN1, CXCR4,
CNRIP1, CXCR2, CTAGE9, GTF3C4, CBX4, SHISA9, TEKT5, LRRK2, GDAP1, ITGA11, MESP1, RBM20, GCNT1, SMNDC1, ACSM1, FZD9, TMEM213, MORC3, EPN3, ADRA1D, TOMM40L, FSD1L, CAMTA2, TRNT1, MAML3,
KCNJ6, PHF14, RBBP7, TNFRSF13C, EGFLAM, RAP1B, SNX14, CTRL, FRYL, HNRNPF, SLC22A4, RIPK4, TLR2, GNB3, D2HGDH, INPP1, RPL23, NSMF, ATP1A1, DMGDH, RPS27L, HCN1, DLG1, ZNF26, MAU2,
ARL9, SYDE1, ASF1A, USF3, FOXO1, RBM7, VPS72, PSMD13, DCAF6, SLC3A1, TMED5, ZNF469, RUNX1T1, CATSPER2
